# Crizotinib (hydrochloride)_A498

Organism: Homo sapiens
Source: Harmonizome dataset Tahoe Therapeutics Tahoe 100M Perturbation Atlas
Set type: drug perturbation
Association: gene-drug perturbation associations by differential expression of gene following drug perturbation
Measurement: gene expression by RNA-seq

Crizotinib (hydrochloride) perturbation in A498 cell line (Tahoe Therapeutics)

Increased expression (100):
- MYH9 (myosin heavy chain 9)
- VIM (vimentin)
- SPTBN1 (spectrin beta, non-erythrocytic 1)
- SOD2 (superoxide dismutase 2)
- PPP1R15A (protein phosphatase 1 regulatory subunit 15A)
- PABPC1 (poly(A) binding protein cytoplasmic 1)
- APP (amyloid beta precursor protein)
- CANX (calnexin)
- FLNA (filamin A)
- HSPA5 (heat shock protein family A (Hsp70) member 5)
- HNRNPA1 (heterogeneous nuclear ribonucleoprotein A1)
- CALR (calreticulin)
- ICAM1 (intercellular adhesion molecule 1)
- VCL (vinculin)
- RPS4X (ribosomal protein S4 X-linked)
- GFPT1 (glutamine--fructose-6-phosphate transaminase 1)
- PDIA4 (protein disulfide isomerase family A member 4)
- PALM2AKAP2 (PALM2 and AKAP2 fusion)
- NPM1 (nucleophosmin 1)
- SEPTIN9 (septin 9)
- CRIM1 (cysteine rich transmembrane BMP regulator 1)
- RPL7 (ribosomal protein L7)
- PLEC (plectin)
- FMNL2 (formin like 2)
- HSP90B1 (heat shock protein 90 beta family member 1)
- PTPRJ (protein tyrosine phosphatase receptor type J)
- EIF1 (eukaryotic translation initiation factor 1)
- LAMC1 (laminin subunit gamma 1)
- SMAD3 (SMAD family member 3)
- RPL19 (ribosomal protein L19)
- RSL1D1 (ribosomal L1 domain containing 1)
- SPTAN1 (spectrin alpha, non-erythrocytic 1)
- DDIT4 (DNA damage inducible transcript 4)
- PLK2 (polo like kinase 2)
- HNRNPA2B1 (heterogeneous nuclear ribonucleoprotein A2/B1)
- HSP90AB1 (heat shock protein 90 alpha family class B member 1)
- COL4A2 (collagen type IV alpha 2 chain)
- SCD (stearoyl-CoA desaturase)
- HIVEP2 (HIVEP zinc finger 2)
- EEF2 (eukaryotic translation elongation factor 2)
- SHB (SH2 domain containing adaptor protein B)
- APOL1 (apolipoprotein L1)
- HNRNPU (heterogeneous nuclear ribonucleoprotein U)
- RABGEF1 (RAB guanine nucleotide exchange factor 1)
- COPA (coat protein complex I subunit alpha)
- G0S2 (G0/G1 switch 2)
- TNIP1 (TNFAIP3 interacting protein 1)
- CLIP2 (CAP-Gly domain containing linker protein 2)
- YWHAZ (tyrosine 3-monooxygenase/tryptophan 5-monooxygenase activation protein zeta)
- NAV2 (neuron navigator 2)
- APLP2 (amyloid beta precursor like protein 2)
- GDI2 (GDP dissociation inhibitor 2)
- SUCO (SUN domain containing ossification factor)
- CTNND1 (catenin delta 1)
- AKR1B10 (aldo-keto reductase family 1 member B10)
- NFE2L1 (NFE2 like bZIP transcription factor 1)
- ARL6IP1 (ARL6 interacting reticulophagy regulator 1)
- HNRNPR (heterogeneous nuclear ribonucleoprotein R)
- JAK1 (Janus kinase 1)
- MSH6 (mutS homolog 6)
- KDM3A (lysine demethylase 3A)
- FTL (ferritin light chain)
- ACLY (ATP citrate lyase)
- ADM (adrenomedullin)
- CTBP2 (C-terminal binding protein 2)
- HDGF (heparin binding growth factor)
- HLA-E (major histocompatibility complex, class I, E)
- ATF4 (activating transcription factor 4)
- MRTFA (myocardin related transcription factor A)
- ACBD3 (acyl-CoA binding domain containing 3)
- ARIH1 (ariadne RBR E3 ubiquitin protein ligase 1)
- ZSWIM6 (zinc finger SWIM-type containing 6)
- EIF4A1 (eukaryotic translation initiation factor 4A1)
- SPTY2D1 (SPT2 chromatin protein domain containing 1)
- EIF4G1 (eukaryotic translation initiation factor 4 gamma 1)
- GOLGA2 (golgin A2)
- CALM2 (calmodulin 2)
- LRRC59 (leucine rich repeat containing 59)
- RAD23B (RAD23 nucleotide excision repair protein B)
- PDLIM5 (PDZ and LIM domain 5)
- EXT1 (exostosin glycosyltransferase 1)
- SLC30A1 (solute carrier family 30 member 1)
- RPL4 (ribosomal protein L4)
- SQSTM1 (sequestosome 1)
- RPL23 (ribosomal protein L23)
- ARHGEF2 (Rho/Rac guanine nucleotide exchange factor 2)
- YME1L1 (YME1 like 1 ATPase)
- HKDC1 (hexokinase domain containing 1)
- SMG1 (SMG1 nonsense mediated mRNA decay associated PI3K related kinase)
- SLC31A1 (solute carrier family 31 member 1)
- RAD21 (RAD21 cohesin complex component)
- SET (SET nuclear proto-oncogene)
- IQGAP1 (IQ motif containing GTPase activating protein 1)
- KRT18 (keratin 18)
- AARS1 (alanyl-tRNA synthetase 1)
- IGFN1 (immunoglobulin like and fibronectin type III domain containing 1)
- ELOVL5 (ELOVL fatty acid elongase 5)
- PSMD2 (proteasome 26S subunit ubiquitin receptor, non-ATPase 2)
- PDIA6 (protein disulfide isomerase family A member 6)
- INTS6 (integrator complex subunit 6)

Decreased expression (100):
- CXCL8 (C-X-C motif chemokine ligand 8)
- GPC6 (glypican 6)
- GLS2 (glutaminase 2)
- ASPH (aspartate beta-hydroxylase)
- GLIS3 (GLIS family zinc finger 3)
- CD44 (CD44 molecule (IN blood group))
- RTN4 (reticulon 4)
- GAPDH (glyceraldehyde-3-phosphate dehydrogenase)
- TXNRD1 (thioredoxin reductase 1)
- POTEF (POTE ankyrin domain family member F)
- PFN1 (profilin 1)
- TSHZ2 (teashirt zinc finger homeobox 2)
- SPARC (secreted protein acidic and cysteine rich)
- P3H2 (prolyl 3-hydroxylase 2)
- CCL2 (C-C motif chemokine ligand 2)
- NAMPT (nicotinamide phosphoribosyltransferase)
- MAP1B (microtubule associated protein 1B)
- HMGB1 (high mobility group box 1)
- IMMP2L (inner mitochondrial membrane peptidase subunit 2)
- ZC3HAV1 (zinc finger CCCH-type containing, antiviral 1)
- TFPI (tissue factor pathway inhibitor)
- OSMR (oncostatin M receptor)
- EHBP1 (EH domain binding protein 1)
- CBX3 (chromobox 3)
- IGFBP3 (insulin like growth factor binding protein 3)
- DCBLD2 (discoidin, CUB and LCCL domain containing 2)
- ETV6 (ETS variant transcription factor 6)
- ZFP36L1 (ZFP36 like 1 zinc finger CCCH-type)
- AP2B1 (adaptor related protein complex 2 subunit beta 1)
- PHLDA1 (pleckstrin homology like domain family A member 1)
- EFNA5 (ephrin A5)
- PDE4D (phosphodiesterase 4D)
- NFIB (nuclear factor I B)
- DIAPH3 (diaphanous related formin 3)
- MX1 (MX dynamin like GTPase 1)
- TUSC3 (tumor suppressor candidate 3)
- SLC7A11 (solute carrier family 7 member 11)
- RBMS1 (RNA binding motif single stranded interacting protein 1)
- TMSB10 (thymosin beta 10)
- MYADM (myeloid associated differentiation marker)
- NRP1 (neuropilin 1)
- ABCA1 (ATP binding cassette subfamily A member 1)
- SP3 (Sp3 transcription factor)
- HSP90AA1 (heat shock protein 90 alpha family class A member 1)
- NRIP1 (nuclear receptor interacting protein 1)
- PTGR1 (prostaglandin reductase 1)
- NHERF1 (NHERF family PDZ scaffold protein 1)
- DDX60L (DExD/H-box 60 like)
- LUC7L3 (LUC7 like 3 pre-mRNA splicing factor)
- IFI44L (interferon induced protein 44 like)
- CREB3L2 (cAMP responsive element binding protein 3 like 2)
- ZNF207 (zinc finger protein 207)
- TANC2 (tetratricopeptide repeat, ankyrin repeat and coiled-coil containing 2)
- RRM2 (ribonucleotide reductase regulatory subunit M2)
- RPL28 (ribosomal protein L28)
- UBA6 (ubiquitin like modifier activating enzyme 6)
- IFI16 (interferon gamma inducible protein 16)
- KMT2E (lysine methyltransferase 2E (inactive))
- RAI14 (retinoic acid induced 14)
- MBD5 (methyl-CpG binding domain protein 5)
- AGFG1 (ArfGAP with FG repeats 1)
- SPIDR (scaffold protein involved in DNA repair)
- SPATS2L (spermatogenesis associated serine rich 2 like)
- UACA (uveal autoantigen with coiled-coil domains and ankyrin repeats)
- DDX17 (DEAD-box helicase 17)
- ATXN10 (ataxin 10)
- UGGT2 (UDP-glucose glycoprotein glucosyltransferase 2)
- NUFIP2 (nuclear FMR1 interacting protein 2)
- CDCP1 (CUB domain containing protein 1)
- DLG1 (discs large MAGUK scaffold protein 1)
- DPYD (dihydropyrimidine dehydrogenase)
- ZFP36 (ZFP36 zinc finger CCCH-type)
- UBE2D2 (ubiquitin conjugating enzyme E2 D2)
- AZIN1 (antizyme inhibitor 1)
- CXCL1 (C-X-C motif chemokine ligand 1)
- GNA12 (G protein subunit alpha 12)
- RUNX1 (RUNX family transcription factor 1)
- DOCK5 (dedicator of cytokinesis 5)
- CCDC146 (coiled-coil domain containing 146)
- FOSL1 (FOS like 1, AP-1 transcription factor subunit)
- SMC5 (structural maintenance of chromosomes 5)
- ANKRD10 (ankyrin repeat domain 10)
- SERPINE1 (serpin family E member 1)
- FNDC3A (fibronectin type III domain containing 3A)
- RHEX (regulator of hemoglobinization and erythroid cell expansion)
- CYB5R3 (cytochrome b5 reductase 3)
- SMC4 (structural maintenance of chromosomes 4)
- ATAD2 (ATPase family AAA domain containing 2)
- BRIP1 (BRCA1 interacting DNA helicase 1)
- FOXP1 (forkhead box P1)
- ITFG1 (integrin alpha FG-GAP repeat containing 1)
- LRBA (LPS responsive beige-like anchor protein)
- BICD1 (BICD cargo adaptor 1)
- ZBTB20 (zinc finger and BTB domain containing 20)
- CDK6 (cyclin dependent kinase 6)
- TRAM1 (translocation associated membrane protein 1)
- LENG8 (leukocyte receptor cluster member 8)
- TBL1XR1 (TBL1X/Y related 1)
- ARHGAP26 (Rho GTPase activating protein 26)
- NDRG1 (N-myc downstream regulated 1)
